LJP006 SKBR3 3H-geldanamycin-1.11
Homo sapiens, Enrichr library LINCS L1000 Chem Pert

Set type: genes differentially expressed after treatment with a drug or compound
Resource: https://clue.io/

Up-regulated or higher (45):
- ABHD4 (abhydrolase domain containing 4, N-acyl phospholipase B)
- BAG3 (BAG cochaperone 3)
- BEX1 (brain expressed X-linked 1)
- C1QA (complement C1q A chain)
- CD300A (CD300a molecule)
- CITED2 (Cbp/p300 interacting transactivator with ED-rich tail 2)
- CLU (clusterin)
- DDIT4 (DNA damage inducible transcript 4)
- DNAJB1 (DnaJ heat shock protein family (Hsp40) member B1)
- DNAJB2 (DnaJ heat shock protein family (Hsp40) member B2)
- DNAJB9 (DnaJ heat shock protein family (Hsp40) member B9)
- EIF2AK3 (eukaryotic translation initiation factor 2 alpha kinase 3)
- EIF4B (eukaryotic translation initiation factor 4B)
- FKBP11 (FKBP prolyl isomerase 11)
- FOLR1 (folate receptor alpha)
- HERPUD1 (homocysteine inducible ER protein with ubiquitin like domain 1)
- HLA-DQA1 (major histocompatibility complex, class II, DQ alpha 1)
- HSP90B1 (heat shock protein 90 beta family member 1)
- HSPA1A (heat shock protein family A (Hsp70) member 1A)
- HSPA5 (heat shock protein family A (Hsp70) member 5)
- HSPA6 (heat shock protein family A (Hsp70) member 6)
- HSPA8 (heat shock protein family A (Hsp70) member 8)
- HSPB1 (heat shock protein family B (small) member 1)
- HSPE1 (heat shock protein family E (Hsp10) member 1)
- HSPH1 (heat shock protein family H (Hsp110) member 1)
- IKZF1 (IKAROS family zinc finger 1)
- IL6ST (interleukin 6 cytokine family signal transducer)
- JMJD6 (jumonji domain containing 6, arginine demethylase and lysine hydroxylase)
- KDELR3 (KDEL endoplasmic reticulum protein retention receptor 3)
- LIMCH1 (LIM and calponin homology domains 1)
- MAP7 (microtubule associated protein 7)
- MBNL2 (muscleblind like splicing regulator 2)
- PDIA6 (protein disulfide isomerase family A member 6)
- PSMD10 (proteasome 26S subunit, non-ATPase 10)
- SAT1 (spermidine/spermine N1-acetyltransferase 1)
- SERP1 (stress associated endoplasmic reticulum protein 1)
- SLC39A8 (solute carrier family 39 member 8)
- ST13 (ST13 Hsp70 interacting protein)
- STOM (stomatin)
- SUV39H1 (SUV39H1 histone lysine methyltransferase)
- TESC (tescalcin)
- TXNIP (thioredoxin interacting protein)
- WIF1 (Wnt inhibitory factor 1)
- ZBTB38 (zinc finger and BTB domain containing 38)
- ZFAND5 (zinc finger AN1-type containing 5)

Down-regulated or lower (51):
PI3, GATA2, GDF15, IGL, SORD, TFF3, IER3, COL14A1, BAZ1A, PRSS2, ADO, PUF60, AQP3, IGKC, DCT, GNAI1, OLFM4, SATB1, CXCL1, CBR3, MMP12, SFRP4, FGFR3, SPON1, RNF144A,
CCND2, KRT17, TMSB15A, CDKN1C, BHLHE41, KRT6A, LAMC2, MYH11, LCN2, NID1, FRZB, SERPINB5, KLK10, PLAT, KLK11, BGN, MAMLD1, EPCAM, HES1, TACSTD2, NR2F2, NR4A2, JAG1, ZFP36L2, ID1,
LGR5
